Organism: Homo sapiens
Source: Harmonizome dataset CMAP Signatures of Differentially Expressed Genes for Small Molecules
Set type: small molecule perturbation
Association: gene-small molecule associations by differential expression of gene following small molecule perturbation
Measurement: gene expression by microarray

Increased expression (99):
- ABHD18 (abhydrolase domain containing 18)
- ACSBG1 (acyl-CoA synthetase bubblegum family member 1)
- ADAP2 (ArfGAP with dual PH domains 2)
- ADGRL1 (adhesion G protein-coupled receptor L1)
- ADGRL3 (adhesion G protein-coupled receptor L3)
- AKAP8L (A-kinase anchoring protein 8 like)
- ALOX5 (arachidonate 5-lipoxygenase)
- ARG1 (arginase 1)
- ASPH (aspartate beta-hydroxylase)
- ATN1 (atrophin 1)
- ATP10B (ATPase phospholipid transporting 10B (putative))
- BAZ1B (bromodomain adjacent to zinc finger domain 1B)
- BTBD8 (BTB domain containing 8)
- CAV3 (caveolin 3)
- CCZ1 (CCZ1 vacuolar protein trafficking and biogenesis associated)
- CD101 (CD101 molecule)
- CDY1 (chromodomain Y-linked 1)
- CHRNB1 (cholinergic receptor nicotinic beta 1 subunit)
- COL10A1 (collagen type X alpha 1 chain)
- CRP (C-reactive protein)
- DAPK3 (death associated protein kinase 3)
- DNAJC4 (DnaJ heat shock protein family (Hsp40) member C4)
- DYNC1LI2 (dynein cytoplasmic 1 light intermediate chain 2)
- DYRK1A (dual specificity tyrosine phosphorylation regulated kinase 1A)
- EFNB3 (ephrin B3)
- ELL2 (elongation factor for RNA polymerase II 2)
- EPHB6 (EPH receptor B6)
- EVC (EvC ciliary complex subunit 1)
- GABBR2 (gamma-aminobutyric acid type B receptor subunit 2)
- GAS7 (growth arrest specific 7)
- GPR137 (G protein-coupled receptor 137)
- GPR85 (G protein-coupled receptor 85)
- GPRIN2 (G protein regulated inducer of neurite outgrowth 2)
- GREB1 (growth regulating estrogen receptor binding 1)
- GRIN2A (glutamate ionotropic receptor NMDA type subunit 2A)
- GUCA1B (guanylate cyclase activator 1B)
- H2AX (H2A.X variant histone)
- HPGD (15-hydroxyprostaglandin dehydrogenase)
- HPX (hemopexin)
- HRH1 (histamine receptor H1)
- HSPG2 (heparan sulfate proteoglycan 2)
- ICA1 (islet cell autoantigen 1)
- IFI6 (interferon alpha inducible protein 6)
- IFIT1 (interferon induced protein with tetratricopeptide repeats 1)
- KCNN1 (potassium calcium-activated channel subfamily N member 1)
- KRT75 (keratin 75)
- LOC100131532 (uncharacterized LOC100131532)
- LOC644450
- LOXL3 (lysyl oxidase like 3)
- MAP2K5 (mitogen-activated protein kinase kinase 5)
- MAP2K7 (mitogen-activated protein kinase kinase 7)
- MEFV (MEFV innate immunity regulator, pyrin)
- MFAP5 (microfibril associated protein 5)
- MOB3B (MOB kinase activator 3B)
- MSI1 (musashi RNA binding protein 1)
- NEU3 (neuraminidase 3)
- NR1H4 (nuclear receptor subfamily 1 group H member 4)
- NTRK3 (neurotrophic receptor tyrosine kinase 3)
- NUDCD3 (NudC domain containing 3)
- NUDT11 (nudix hydrolase 11)
- OR2F1 (olfactory receptor family 2 subfamily F member 1)
- OSGIN2 (oxidative stress induced growth inhibitor family member 2)
- PAPPA2 (pappalysin 2)
- PARP11 (poly(ADP-ribose) polymerase family member 11)
- PAWR (pro-apoptotic WT1 regulator)
- PCNX1 (pecanex 1)
- PDGFD (platelet derived growth factor D)
- PLEKHA2 (pleckstrin homology domain containing A2)
- PLIN2 (perilipin 2)
- POLQ (DNA polymerase theta)
- RAB3IL1 (RAB3A interacting protein like 1)
- RPH3A (rabphilin 3A)
- RRP12 (ribosomal RNA processing 12 homolog)
- SAYSD1 (SAYSVFN motif domain containing 1)
- SH3BP2 (SH3 domain binding protein 2)
- SH3GL3 (SH3 domain containing GRB2 like 3, endophilin A3)
- SLC66A1 (solute carrier family 66 member 1)
- SLC7A8 (solute carrier family 7 member 8)
- SNCA (synuclein alpha)
- SNED1 (sushi, nidogen and EGF like domains 1)
- SPRR2B (small proline rich protein 2B)
- SRPX2 (sushi repeat containing protein X-linked 2)
- SSX3 (SSX family member 3)
- ST3GAL2 (ST3 beta-galactoside alpha-2,3-sialyltransferase 2)
- SYNE1 (spectrin repeat containing nuclear envelope protein 1)
- TEX14 (testis expressed 14, intercellular bridge forming factor)
- TFAP4 (transcription factor AP-4)
- TGFB2 (transforming growth factor beta 2)
- TIMP3 (TIMP metallopeptidase inhibitor 3)
- TNFRSF25 (TNF receptor superfamily member 25)
- TRMT9B (tRNA methyltransferase 9B (putative))
- TTC9 (tetratricopeptide repeat domain 9)
- TUBGCP2 (tubulin gamma complex component 2)
- USP29 (ubiquitin specific peptidase 29)
- VAV2 (vav guanine nucleotide exchange factor 2)
- VAX2 (ventral anterior homeobox 2)
- WHRN (whirlin)
- ZDHHC17 (zDHHC palmitoyltransferase 17)
- ZNF639 (zinc finger protein 639)

Decreased expression (99):
A2M, ABCC2, ALOX15, ANKRD2, ARID3B, ATF3, B3GNT3, B9D2, C19orf73, C1orf21, C1QB, C8ORF60, CARF, CATSPERZ, CD74, CD83, CEL, CFAP45, CIDEB, CLSTN2, COX6A2, CPA4, CPED1, CRMP1, CTRL,
DGAT1, DNAJA4, DNAL4, DSCAM, DVL1, DYRK3, EDN1, ELOA2, ERCC2, EXOC6B, FAAH, FBXO31, GALK1, GATA4, GLB1L, GNG13, GPR3, GRTP1, H2BC15, HP1BP3, HTR1F, IBSP, IL11RA, IL2RG, LGALS4,
LMTK2, LOC100131510, LRP5L, LTBP2, MIR622, MMP3, MPP3, MTA2, NACA2, NNAT, NOS1AP, NOTCH4, NPY4R, NYNRIN, ODAD2, PCDHGB6, PDE8B, PDK4, PLAC1, POM121L2, PRAMEF11, PRR4, PXDC1, RASSF2, RFXAP,
RHOBTB2, RNF122, RNF19A, RPL10L, S100A9, SEMA7A, SETD1A, SLC17A2, SLC26A6, SPRR1B, SPSB1, STAG3, SULT1B1, TAB1, TBC1D17, TRPV6, TTLL4, ULBP2, USB1, VPS9D1, XAB2, XDH, ZBTB44, ZNF41

Set: sulmazole-4127
